Organism: Homo sapiens
Source: Enrichr library LINCS L1000 Chem Pert
Set type: genes differentially expressed after treatment with a drug or compound
Resource: https://clue.io/

Up-regulated or higher (60):
- ACSF2 (acyl-CoA synthetase family member 2)
- AHCYL2 (adenosylhomocysteinase like 2)
- ARHGAP11A (Rho GTPase activating protein 11A)
- CTDP1 (CTD phosphatase 1)
- DOCK6 (dedicator of cytokinesis 6)
- DUSP7 (dual specificity phosphatase 7)
- EID1 (EP300 interacting inhibitor of differentiation 1)
- GGCX (gamma-glutamyl carboxylase)
- GSAP (gamma-secretase activating protein)
- HSPA1L (heat shock protein family A (Hsp70) member 1 like)
- IER3IP1 (immediate early response 3 interacting protein 1)
- IGHM (immunoglobulin heavy constant mu)
- IGLL1 (immunoglobulin lambda like polypeptide 1)
- IL22RA1 (interleukin 22 receptor subunit alpha 1)
- ITPR1 (inositol 1,4,5-trisphosphate receptor type 1)
- KAZN (kazrin, periplakin interacting protein)
- KBTBD11 (kelch repeat and BTB domain containing 11)
- KCNA3 (potassium voltage-gated channel subfamily A member 3)
- KCNK15 (potassium two pore domain channel subfamily K member 15)
- KDM4A (lysine demethylase 4A)
- KIF22 (kinesin family member 22)
- KNG1 (kininogen 1)
- L1CAM (L1 cell adhesion molecule)
- LAMC3 (laminin subunit gamma 3)
- LPCAT4 (lysophosphatidylcholine acyltransferase 4)
- NOS2 (nitric oxide synthase 2)
- NOTCH2 (notch receptor 2)
- NOX1 (NADPH oxidase 1)
- NPAS1 (neuronal PAS domain protein 1)
- NPY (neuropeptide Y)
- NRG1 (neuregulin 1)
- OCEL1 (occludin/ELL domain containing 1)
- OGT (O-linked N-acetylglucosamine (GlcNAc) transferase)
- PHC1 (polyhomeotic homolog 1)
- PIP4K2A (phosphatidylinositol-5-phosphate 4-kinase type 2 alpha)
- PITPNM1 (phosphatidylinositol transfer protein membrane associated 1)
- POLR1HASP (POLR1H antisense, pseudogene)
- PPFIBP2 (PPFIB scaffold protein 2)
- PRPF18 (pre-mRNA processing factor 18)
- SCYL3 (SCY1 like pseudokinase 3)
- TAF1D (TATA-box binding protein associated factor, RNA polymerase I subunit D)
- TAPBPL (TAP binding protein like)
- TBC1D1 (TBC1 domain family member 1)
- TEX10 (testis expressed 10)
- TGM2 (transglutaminase 2)
- TM4SF1 (transmembrane 4 L six family member 1)
- TRPM3 (transient receptor potential cation channel subfamily M member 3)
- ULK2 (unc-51 like autophagy activating kinase 2)
- WFDC8 (WAP four-disulfide core domain 8)
- WWC2 (WW and C2 domain containing 2)
- YRDC (yrdC N6-threonylcarbamoyltransferase domain containing)
- ZBTB24 (zinc finger and BTB domain containing 24)
- ZNF839 (zinc finger protein 839)
- ZNF84 (zinc finger protein 84)
- ZNF93 (zinc finger protein 93)
- ZNHIT1 (zinc finger HIT-type containing 1)
- ZNRF4 (zinc and ring finger 4)
- ZP2 (zona pellucida glycoprotein 2)
- ZRSR2 (zinc finger CCCH-type, RNA binding motif and serine/arginine rich 2)
- ZZZ3 (zinc finger ZZ-type containing 3)

Down-regulated or lower (110):
ABCA5, ABCA6, ABCD2, ACAA1, ACKR2, ADH5, AKR1C1, AMACR, AMDHD2, ANGPTL2, APEH, APOM, AQP1, ARHGAP25, ARHGAP35, ARID5B, ASMTL-AS1, ASPH, ATP5F1D, ATP6V1C1, ATXN7L1, AURKA, BCR, BHLHE40, BNIP3L,
CALM1, CARMIL1, CASP10, CASP3, CASP6, CCDC33, CCDC40, CCL5, CCN2, CCND3, CCNT2, CCR2, CCR9, CD6, CDK16, CEACAM1, CLINT1, COPS7A, COPZ2, CTF1, CTRL, CTTN, CYLD, CYP27B1, CYP2A7,
DCAF13, DCP1A, DDX4, DHRS2, DMAC2L, DNAL4, EDNRB, EED, ELAC1, ERG, ESR1, EVL, FAM149A, FAM149B1, FBXO38, FCGBP, FDFT1, FHL2, FLJ42627, FPR3, FUT3, GJB1, GOSR1, GYS1, HAND2,
HCG4B, HDGFL3, HLA-DPA1, HOXD10, HPRT1, HSPH1, IPO13, JADE2, JPT2, KAT6A, KHDC4, KLHL21, LPGAT1, MELK, MTERF3, MYO10, NOSIP, OSGIN1, PAXBP1, PPP1R17, PSMD2, PSPH, RAC2, RAD51C, RGS10,
SH3BP5, SLC22A1, STAT3, TMCO1, TP53BP1, WASHC5, XPO7, ZNF586, ZSWIM1, ZWINT

Gene list: CPC013 A375 6H-s1216-10.0
